Organism: Homo sapiens
Source: Harmonizome dataset Tahoe Therapeutics Tahoe 100M Perturbation Atlas
Set type: drug perturbation
Association: gene-drug perturbation associations by differential expression of gene following drug perturbation
Measurement: gene expression by RNA-seq

Increased expression (100):
FTL, RPS6, RPL21, PABPC1, EIF1, GOLGA4, PPP1R15A, OGA, SRRM2, RPS19, P4HB, RPL23, HNRNPA1, FAM13A, VEGFA, RPL11, GFPT1, PRRC2C, PCBP2, HSP90B1, HYOU1, NAMPT, GARS1, RPL28, RNF145,
SRRM1, GCLC, ARHGEF12, RPL18, RB1CC1, EIF2S2, SBF2, CALR, FOSB, PDIA3, BRD2, YBX1, HSP90AB1, RICTOR, RBM33, HSPA8, TPM3, NUP58, ACTG1, KMT2C, RPL36, RPL8, MBNL2, HELZ, ITPKC,
NACA, FBXO32, CNBP, SLC2A1, LSM14A, PDIA6, LUC7L3, TAF1D, NUMA1, JMY, YTHDC1, HNRNPDL, ZC3H15, SUPT5H, DNM2, OPTN, KMT2A, PTEN, SRSF11, ARID1A, ZNF292, TXNRD1, AKAP9, RPL13A, KIF5B,
ZNF638, UBE2B, P4HA1, SREK1, APLP2, RPL35, SF1, MATR3, FHIP1A, B2M, FNBP4, EIF4H, DHFR, HNRNPA2B1, ATF3, HNRNPH1, CCNL1, RNMT, CNOT12, SRSF4, HSPD1, GOLGA2, HNRNPU, ZNF148, AP1AR

Decreased expression (100):
- MYH14 (myosin heavy chain 14)
- CYP3A5 (cytochrome P450 family 3 subfamily A member 5)
- TNFRSF21 (TNF receptor superfamily member 21)
- ATP1B1 (ATPase Na+/K+ transporting subunit beta 1)
- LAMA4 (laminin subunit alpha 4)
- TPT1 (tumor protein, translationally-controlled 1)
- KRT20 (keratin 20)
- HSPA5 (heat shock protein family A (Hsp70) member 5)
- EXT1 (exostosin glycosyltransferase 1)
- LMO7 (LIM domain 7)
- CD55 (CD55 molecule (Cromer blood group))
- PTMA (prothymosin alpha)
- SMAD3 (SMAD family member 3)
- PITPNC1 (phosphatidylinositol transfer protein cytoplasmic 1)
- GCNT3 (glucosaminyl (N-acetyl) transferase 3, mucin type)
- ERRFI1 (ERBB receptor feedback inhibitor 1)
- AHNAK (AHNAK nucleoprotein)
- SLC12A2 (solute carrier family 12 member 2)
- ZSWIM6 (zinc finger SWIM-type containing 6)
- ANXA2 (annexin A2)
- MMP7 (matrix metallopeptidase 7)
- SLC45A4 (solute carrier family 45 member 4)
- SCD (stearoyl-CoA desaturase)
- GMDS (GDP-mannose 4,6-dehydratase)
- TMEM123 (transmembrane protein 123)
- TJP1 (tight junction protein 1)
- ACTN4 (actinin alpha 4)
- SNTB1 (syntrophin beta 1)
- POF1B (POF1B actin binding protein)
- TRIB1 (tribbles pseudokinase 1)
- ASPH (aspartate beta-hydroxylase)
- INTS6 (integrator complex subunit 6)
- MYO1E (myosin IE)
- BAIAP2L1 (BAR/IMD domain containing adaptor protein 2 like 1)
- RPS24 (ribosomal protein S24)
- PTPRK (protein tyrosine phosphatase receptor type K)
- ARHGAP32 (Rho GTPase activating protein 32)
- DIAPH2 (diaphanous related formin 2)
- CTNNA1 (catenin alpha 1)
- VCL (vinculin)
- ABTB2 (ankyrin repeat and BTB domain containing 2)
- ST3GAL1 (ST3 beta-galactoside alpha-2,3-sialyltransferase 1)
- FRY (FRY microtubule binding protein)
- FNDC3B (fibronectin type III domain containing 3B)
- CTBP2 (C-terminal binding protein 2)
- TMEM65 (transmembrane protein 65)
- MAML3 (mastermind like transcriptional coactivator 3)
- SEMA4B (semaphorin 4B)
- EPS8 (EGFR pathway substrate 8, signaling adaptor)
- PLOD2 (procollagen-lysine,2-oxoglutarate 5-dioxygenase 2)
- ERN1 (endoplasmic reticulum to nucleus signaling 1)
- KRT19 (keratin 19)
- S100A10 (S100 calcium binding protein A10)
- ZMYND8 (zinc finger MYND-type containing 8)
- LPP (LIM domain containing preferred translocation partner in lipoma)
- AGAP1 (ArfGAP with GTPase domain, ankyrin repeat and PH domain 1)
- LOC102724023 (glutamine amidotransferase class 1 domain containing 3B)
- EGR1 (early growth response 1)
- KLF5 (KLF transcription factor 5)
- GAREM1 (GRB2 associated regulator of MAPK1 subtype 1)
- AGR2 (anterior gradient 2, protein disulphide isomerase family member)
- ETV6 (ETS variant transcription factor 6)
- B4GALT5 (beta-1,4-galactosyltransferase 5)
- WNT2B (Wnt family member 2B)
- GAPDH (glyceraldehyde-3-phosphate dehydrogenase)
- PRELID2 (PRELI domain containing 2)
- CAPN8 (calpain 8)
- MCL1 (MCL1 apoptosis regulator, BCL2 family member)
- PATJ (PATJ crumbs cell polarity complex component)
- HIVEP1 (HIVEP zinc finger 1)
- TM4SF1 (transmembrane 4 L six family member 1)
- SLC38A2 (solute carrier family 38 member 2)
- PPARD (peroxisome proliferator activated receptor delta)
- TMSB10 (thymosin beta 10)
- ZBTB20 (zinc finger and BTB domain containing 20)
- NFAT5 (nuclear factor of activated T cells 5)
- JUN (Jun proto-oncogene, AP-1 transcription factor subunit)
- PDE4D (phosphodiesterase 4D)
- NAALADL2 (N-acetylated alpha-linked acidic dipeptidase like 2)
- EPB41L5 (erythrocyte membrane protein band 4.1 like 5)
- NTN4 (netrin 4)
- SLC38A1 (solute carrier family 38 member 1)
- LYZ (lysozyme)
- SDC4 (syndecan 4)
- TRPS1 (transcriptional repressor GATA binding 1)
- ATXN1 (ataxin 1)
- PYGB (glycogen phosphorylase B)
- FAT1 (FAT atypical cadherin 1)
- IRF2BP2 (interferon regulatory factor 2 binding protein 2)
- PRR5L (proline rich 5 like)
- ID1 (inhibitor of DNA binding 1)
- LDHA (lactate dehydrogenase A)
- CCSER1 (coiled-coil serine rich protein 1)
- ABCC3 (ATP binding cassette subfamily C member 3)
- DGKH (diacylglycerol kinase eta)
- DDX5 (DEAD-box helicase 5)
- RNF213 (ring finger protein 213)
- CBL (Cbl proto-oncogene)
- PLK2 (polo like kinase 2)
- DCBLD2 (discoidin, CUB and LCCL domain containing 2)

Gene list: Cabozantinib (S-malate)_HT-29
Cabozantinib (S-malate) perturbation in HT-29 cell line (Tahoe Therapeutics)
